Gene list: GSE75976_3_v_1_abl1_mouse
Species: Mus musculus (genes given as human orthologs)
Database: Harmonizome dataset RummaGEO Gene Perturbation Signatures
Description: control day background strain c57bl/6 mouse model bcr abl1(p190) transgenic spleen b cell markers cd19+igm tumor duration days aligner rsubread cells vs knockdown day background strain c57bl/6 mouse model bcr abl1(p190) transgenic spleen b cell markers cd19+igm tumor ikaros duration days aligner rsubread cells (RummaGEO, )
Study: GSE75976
Link: https://rummageo.com/term-search?q=GSE75976
Set type: gene perturbation
Association: gene-gene perturbation associations by differential expression of genes across RNA-seq samples from NCBI GEO
Measurement: gene expression by RNA-seq

Increased expression (11):
BMP2, DAXX, ENTREP2, GPR162, MPPED2, PPP1R18, SESTD1, TFPI, TREML2, VEZF1, ZNF318
